Set: AA-22-UI44_0.01uM
Species: Homo sapiens
Database: Harmonizome dataset NIBR DRUG-seq U2OS MoA Box Gene Expression Profiles
Description: Dose=0.01uM, (E)-N-Hydroxy-3-(4-{[2-(1H-indol-3-yl)-ethylamino]-methyl}-phenyl)-acrylamide, HDAC inhibitor targeting HDAC9, HDAC6, HDAC5, HDAC7, HDAC8, HDAC11, HDAC10 (Novartis, 9880847)
Link: https://pubchem.ncbi.nlm.nih.gov/compound/9880847
Set type: drug perturbation
Association: gene-drug perturbation associations by differential expression of gene following drug perturbation
Measurement: gene expression by RNA-seq

Increased expression (82):
TIMP1, ATOX1, RPS28, RPL36, MT2A, NAA38, UBL5, RPL38, ZNHIT1, RPL18, CSNK2B, BLVRB, BOLA2B, POLR2L, MRPL41, RABAC1, MT1E, CCDC167, COX5B, ETHE1, A1BG, CDC20, CIAO2B, RPS10, RPS18,
LGALS1, TGFBI, C19orf81, ATP6V0B, SYTL3, RPS15, SF3B5, NDUFA3, MT1X, UQCR11, FES, RRAS, RNASEK, APEH, GSN, TMEM205, MYL12B, USH1C, NOP10, RPS5, M6PR, HSPB1, EGR4, SYNGR1, NDUFA11,
STX10, RPS21, RPS29, SELENOM, MGST3, VKORC1, CIB1, OST4, CHCHD2, TMEM256, TUFM, COX6A1, IL18, RPLP2, ELOB, METRN, ATP5MC3, TRAPPC1, APLP1, PSME1, ZNRD2, IER3, RSBN1, RHOG, TTC9B,
CLTB, MAGED1, COX6B1, UBA52, SSR4, COX8A, SNAPC1

Decreased expression (72):
SERPINH1, KRT75, TUBB6, CXCL14, SUMO2, GNAS, NEK6, MAB21L4, SMIM29, ADI1, TNNT2, FSTL1, SRSF9, SMARCB1, TYMS, WNT11, SEMA3B, SDC1, HDGF, LRRC37B, TPM1, PMF1-BGLAP, BID, MDK, PHF19,
DNAJB1, SMG9, KLK6, FHL2, SMYD2, RARRES2, TBC1D24, SACK1H, GPC1, RHOA, GLS2, MARCKSL1, MTHFD2, PHLDA2, CREB3L1, SUCO, WDR13, TRIM16, SMAD2, GTF3C6, DNLZ, UNC13D, RPE, PARVA, PODNL1,
STMN1, ANAPC7, TRUB2, COL1A1, ID1, PMEPA1, HMX2, PLXNB1, ZNF428, JPT2, RRM2, CDCA8, ZFYVE21, SHISA9, MEPCE, USP22, SMPDL3B, THBS1, CLPTM1L, GPX1, TRIM44, FUCA2
